Organism: Homo sapiens
Source: Enrichr library LINCS L1000 Chem Pert
Set type: genes differentially expressed after treatment with a drug or compound
Resource: https://clue.io/

Up-regulated or higher (32):
- CREB3L1 (cAMP responsive element binding protein 3 like 1)
- STUM (stum, mechanosensory transduction mediator homolog)
- DPT (dermatopontin)
- CLEC2B (C-type lectin domain family 2 member B)
- CLEC1B (C-type lectin domain family 1 member B)
- CCNC (cyclin C)
- LSM14A (LSM14A mRNA processing body assembly factor)
- PLCE1 (phospholipase C epsilon 1)
- NR3C1 (nuclear receptor subfamily 3 group C member 1)
- ATP5F1D (ATP synthase F1 subunit delta)
- ALDH9A1 (aldehyde dehydrogenase 9 family member A1)
- DSG2 (desmoglein 2)
- ADAP1 (ArfGAP with dual PH domains 1)
- AKR1C3 (aldo-keto reductase family 1 member C3)
- ALDOA (aldolase, fructose-bisphosphate A)
- IREB2 (iron responsive element binding protein 2)
- ASB6 (ankyrin repeat and SOCS box containing 6)
- ATP2B2 (ATPase plasma membrane Ca2+ transporting 2)
- ADRA1A (adrenoceptor alpha 1A)
- RAB11B (RAB11B, member RAS oncogene family)
- ACSF2 (acyl-CoA synthetase family member 2)
- CEP76 (centrosomal protein 76)
- MEAK7 (MTOR associated protein MEAK7)
- GPC4 (glypican 4)
- MARS1 (methionyl-tRNA synthetase 1)
- BCLAF1 (BCL2 associated transcription factor 1)
- CES2 (carboxylesterase 2)
- DNASE1L2 (deoxyribonuclease 1 like 2)
- PLEKHH3 (pleckstrin homology, MyTH4 and FERM domain containing H3)
- DIPK2B (divergent protein kinase domain 2B)
- CALM1 (calmodulin 1)
- PAX4 (paired box 4)

Down-regulated or lower (18):
TACC2, KAT7, CENPE, ATP9A, CD244, PAK1, BBIP1, ITGA5, CXCR1, ITGA6, ADAR, ZNF132, SGF29, PRY, GRK6, CACNA1I, MTMR7, KHDRBS3

Set: CPC017 MCF7 6H-flavoxate hydrochloride-10.0
